Gene set: Cholestyramine DB01432 human GSE11223 sample 3294
Species: Homo sapiens
Database: Enrichr library Drug Perturbations from GEO
Study: GSE11223
Set type: genes differentially expressed after treatment with a drug or compound
Resource: http://www.ncbi.nlm.nih.gov/geo/

Up-regulated or higher (348):
ABCA6, ABCA7, ADAM28, ADCY4, ADGRF1, AEBP1, AGPAT4, AGPAT4-IT1, AGT, AHSA2P, AK1, ALB, AMBP, AMN, ANKRD36C, ANO1, APOA2, APOB, APOC1, APOE, APP, AQP12A, AQP8, ARF5, ARFGAP1,
ARHGAP25, ARHGAP4, ARHGDIA, ART3, ASPN, ATOH1, ATP1B4, BAG2, BATF, BCL2L14, BIRC3, BLOC1S1, BLVRA, BMF, C2orf92, C3, CABP7, CALHM6, CALML3, CAPN12, CARINH, CCDC107, CCDC146, CCDC170, CCDC66,
CCL20, CCM2, CCNI, CCR7, CD177, CD2, CD28, CD3D, CD48, CD52, CD6, CD74, CDK14, CDON, CDV3, CDX1, CFB, CFL1, CLOCK, CRNDE, CST3, CST5, CTSZ, CXCL1, CXCL3,
CXCL8, CXCR5, CYP2C9, CYP4F2, CYRIA, DALRD3, DEFA6, DHRS2, DKFZP586I1420, DLK1, DNASE1L3, DOCK6, DTX2P1-UPK3BP1-PMS2P11, DUOX2, DYRK3, EHBP1L1, EID1, EIF3J-DT, ELOA3P, ELP5, EPHB3, ERAP2, F2R, FAM216A, FBXO32,
FCRL5, FDCSP, FGD3, FGF22, FKSG29, FTL, FUS, FXYD5, G0S2, GAA, GABPB1-AS1, GABPB1-IT1, GBP1, GBP4, GBP5, GFUS, GOLGA6L1, GPA33, GPR183, GPRIN2, GREM1, GSDMD, GSTT1, H1-2, H1-3,
H1-4, HAGHL, HBG1, HEBP2, HIGD2A, HIVEP2, HKDC1, HLA-DMA, HLA-DPB1, HLA-DRB1, HLA-DRB3, HLA-DRB4, HLA-DRB5, HLA-H, HLF, HNRNPUL2, HOMER1, HOXA5, HS3ST1, IDO1, IFI16, IFI30, IFIT1, IFITM1, IFITM2,
IGHG4, IGHV3-30, IGHV3-48, IGKV3-20, IKBIP, IL18R1, IL7R, INPP5D, ISG15, ITGA3, JUP, KANSL1-AS1, KCNJ13, KIAA0485, KLRB1, L1TD1, LAG3, LAMB1, LCE5A, LCN2, LEF1, LEPROT, LIMK1, LINC00342, LINC00597,
LINC00674, LINC00926, LINC01120, LINC03156, LOC100130476, LOC100507311, LOC114224, LOC286272, LOC643733, LOC727820, LOC728323, LRRC2, LSP1, LST1, LTB, LYN, LYPD5, LYZ, MAB21L2, MAGOH, MAP3K13, MCOLN2, MDK, MGC39584, MMP7,
MPG, MSH3, MYLIP, MYO7B, MZB1, NARF, NBEAL1, NCOA1, NEUROG3, NFYC-AS1, NINL, NKX2-8, NOP53, NOS2, NOSIP, NOXA1, NR2F1, NRAP, NRTN, NRXN2, NRXN3, OLFM4, PABPN1, PARP8, PAX8-AS1,
PCDHA8, PI3, PIK3R3, PITX1, PKD2, PLAAT3, PLAAT4, PLCE1-AS2, PLEK, PMS2P2, PNPLA2, PODXL, POLR2J, POLR3GL, POPDC3, POU3F3, POU4F3, PPP1R18, PPP6R1, PSMB8, PSMB9, PSME1, PSMG3, PTGDS, PTK2B,
PTK6, PTPRC, RAB24, RAB9A, RAP1GAP, RARRES1, RASAL3, REC8, REG1A, REG3A, RESF1, RHBDF2, RIPK3, RIPOR2, RNF150, RNF213, ROBO1, RPS28, RPS2P32, RPS4Y1, RSAD2, RSPO3, S100A11, S100A5, S1PR1,
SACK1E, SAMD9L, SAMSN1, SCAP, SCARNA17, SEC14L1, SELENOM, SERTAD4, SIRT7, SIX3, SLC16A3, SLC25A37, SLC28A2, SLC39A7, SLC45A4, SLURP1, SMIM1, SNHG32, SNRNP35, SNX8, SOD3, SP110, SRGAP2, SRSF5, STRIP1,
STX10, STYXL2, SUSD6, SYTL1, TAOK2, TARBP1, TBC1D10C, TCEA2, TCIRG1, TCL1A, TENT5A, TIMP1, TK2, TMEM158, TMEM176B, TMPRSS2, TNFAIP2, TOP1MT, TPSB2, TRAF3IP3, TRBV5-4, TRG-AS1, TRIM22, TRIM56, TSPAN15,
TYMP, UBD, UBE2M, UGT2B15, VCX, VHRT, VIM, VIPR1, VPS18, WASH2P, WDR54, XAF1, XYLT2, ZC3H7B, ZCCHC13, ZDHHC11, ZNF12, ZNF280D, ZNF281, ZNF354A, ZNF502, ZNF765, ZNF83

Down-regulated or lower (252):
SLC22A3, SET, CARNMT1, SCG2, H3C14, CTCFL, APOL6, CD46, HSD17B2, DHX9, DLD, PRMT3, CNNM4, MDH1, SCOC, MARS1, MRPS35, RNF128, RASL10B, CYCS, APOBEC3D, EPCAM, EPS8, NDST3, GNE,
ARGLU1, GSTA5, PRB2, AGMAT, MTFR2, DNAJC25, SLITRK6, ZNF257, JCHAIN, AHCYL2, ETFDH, MIR1915HG, MFSD6L, ITLN1, PARPBP, ZG16, GCNT3, PIEZO2, MRPL3, TDP2, DDX19A, COL8A2, EGR1, PAPSS2, MNX1-AS1,
BPNT1, PEX26, HERPUD1, AKT1, MYO5C, HEATR5A, FXR2, RUVBL1, HMGN5, PKIB, CCDC68, NR4A2, FABP1, BBIP1, NETO2, ATP6V0A4, TMEM141, MARS2, PLPPR3, FZD8, UGT2B4, COQ3, LIN28A, CIP2A, IQGAP2,
FOS, DDC, CCDC187, MAGEA4, C9orf43, SHROOM3, ARHGAP36, VEPH1, GNA14, PGGT1B, HSPH1, CPNE8, CAPZA1, FAM111B, SEMA5A, DSCAM, LIN28B, MRPL21, NKAIN1, MTTP, POTED, ATP8B3, SMU1, SQLE, PAICS,
RGS1, GCG, RLIM, DDIAS, SERPINA7, POSTN, BRINP3-DT, AS3MT, TRUB1, ENTREP2, SUCLA2, PCDH20, TMEM200A, TCAM1P, OXTR, HSPD1, CYP4B1, SNX6, SQOR, CEP55, XK, KLK12, GCNT2, KRT19, HIGD1A,
LIMA1, MGAT5B, LRRC59, ADAMTS4, NXPE1, NR1H4, SUPT3H, AGR3, TMT1A, SLC30A6, MMACHC, KLB, RAB32, FOXN4, NUCLEOLIN, VTA1, TXNRD1, MYH10, DBF4, HBB, SERPINC1, LINC01587, CALML5, DPYSL4, TCEA1,
ADAMTS1, SLC51B, TRIB1, PPP1R12A, FGD5-AS1, IGF2BP1, LUZP2, SLC4A2, MIPEP, S100B, CGREF1, RGMB, BMAL1, IPO7, GLO1, SAMD13, UNG, ACBD5, GRAMD1A, PIK3R1, TLCD2, NCAM2, SYCP2L, H1-5, SYNC,
HCFC1, COXFA4L3, NHEJ1, SERP1, CCDC138, RANGAP1, HSD17B12, LINC00621, ZP1, LRRC4, DCDC2, AKTIP, PTPN11, GSTA1, MYB, SNORA62, GDF11, TIMM21, AMDHD1, TUSC1, MRPL13, BMP6, NEIL3, ANKRD1, CBR1,
SLC20A2, HNRNPCL1, CARMN, LINC00526, TSPAN8, ERAP1, ZNF124, ATP6V1E1, RNF20, AGPS, MBD3, DNAJB4, METAP1, HSPB3, PRG4, ATP5PB, ECT2, NPY1R, AP5M1, CCL8, NR4A1, SERF1A, RRAGD, UQCRQ, CLCA1,
CTAGE10P, GALNT4, MARCKS, ZBTB38, UGT2A3, IL13RA2, SVOPL, EPB41L3, ESCO2, SLC51A, EGR2, NANOS1, SUMO1P1, HMMR, ZNF652, KNL1, IFT52, RNF125, LIPC, VASP, ZNF649, MASTL, PCK1, DPP10-AS1, HSPA4L,
LGALS2, E2F8
